Organism: Homo sapiens
Source: Harmonizome dataset CMAP Signatures of Differentially Expressed Genes for Small Molecules
Set type: small molecule perturbation
Association: gene-small molecule associations by differential expression of gene following small molecule perturbation
Measurement: gene expression by microarray

Increased expression (99):
FCMR, C1QTNF3, MX1, PLXNA2, ABI2, AP1G2, ARHGEF2, N4BP2L1, CCL27, WAPL, ADD2, PTCH1, TNFAIP2, KRT19P2, SMPX, RAB3A, IKBKE, IL22, PTPRN2, SCN11A, TECPR2, PTGDR2, DGKE, EFNA3, CREB5,
RTN2, UBTD1, RGS12, PNMA2, CCDC88A, GARNL3, TEP1, FBXL7, COQ7, CEACAM6, ATXN2L, ZNF292, UPF3A, TGFB1, CTDSPL, MAP3K13, SLC29A2, TIMELESS, BTBD8, CHRNA10, TRIM62, RBM19, TRAC, RASGRP2, PDE4DIP,
MEAK7, TRIM14, TFAP4, LTC4S, MVK, KRIT1, ATAT1, MYL10, DMTN, CCDC57, STUM, COL16A1, RAB11B, CA5B, CENPT, HOXB2, FAAP24, ETV6, TBCD, IDS, ARHGDIA, ELAVL3, STX2, TMEM53, LMBR1L,
PARP3, SHMT1, PVR, TOX, VPS13D, LPCAT3, PEX11A, UNC93B1, CTNS, CHRNA6, AP1M2, COL3A1, CHST8, SKIL, SIX3, MYH14, ANGEL2, FAIM2, PRDM2, SMARCA2, TNFRSF25, FCN1, APOC4, GOLGA2

Decreased expression (100):
GNG7, CAMK1, USP6NL, ZNF862, SLC17A5, XAB2, BAG4, MOXD1, CIDEC, SCAMP4, IRF9, TAGLN3, SLC2A6, TIMM50, RANBP17, C1RL, ZNF253, AGBL5, PGGT1B, RNF2, CDC37L1, ARL15, ZNF442, CHCHD3, PDE12,
MACROH2A2, SH3TC2, F3, OR7E47P, SH2D4A, FANCC, FGGY, EXOC2, GSTT1, LONRF3, SREBF1, POR, PER3, H2AC14, PSKH1, BAMBI, PLEKHO2, GJC1, EN2, ADGRA3, LPAR6, BSPRY, RIGI, TLN1, GBF1,
FAT4, PTCD2, SPATA2L, ZNF205, GAL3ST4, MEIS1, USB1, NDUFS7, DHX57, CHKB, MAGEF1, RASA2, TOP6BL, ZNF675, SPEG, BATF3, FOXA1, TPST2, ERCC2, SUZ12P1, PLCD1, STAG3L4, STBD1, DCAF17, B4GALNT1,
GCHFR, IFT54, GNG4, EDEM2, MICAL3, ARHGEF5, COG7, PILRB, CATSPERZ, SIX1, VASP, DAPP1, KIAA0513, NR3C2, PRMT7, BPGM, ZNF304, ARHGAP12, STEAP3, TAF13, ONECUT2, NDE1, SREK1IP1, CHST2, CHPF

Set: clopamide-6301
